Organism: Homo sapiens
Source: Enrichr library L1000 Kinase and GPCR Perturbations
Set type: genes differentially expressed after knockdown, knockout, mutation or overexpression of the named gene
Resource: https://clue.io/

Up-regulated or higher (300):
ABCG4, ACSM1, ACTN3, ADAM20, ADARB2, ADCYAP1R1, ADRA1A, ADRB2, AFF3, ALDOAP2, AMACR, AMBN, ANKRD2, ANTXR1, ANXA11, APAF1, APBA1, APOBEC3F, ARHGEF17, ARID1A, ARMH3, ATP9B, BARX2, BCL2L10, BFSP2,
BMP8B, BMPR1B, C22orf31, CACNA1S, CAMSAP1, CASKIN2, CASS4, CATSPERG, CBARP, CCDC40, CCDC70, CCNK, CDH20, CDH3, CDKL2, CDX1, CEACAM3, CEP41, CHD7, CHIA, CLDN11, CLDN9, CLUL1, CNTN6, COX16,
CPN2, CRTC1, CSDC2, CST8, CTNND2, CYLC1, CYP2W1, CYRIB, DAO, DCAKD, DIS3, DLGAP1, DLX6, DNM2, DRICH1, DSCAM, DTNB, DUX4L8, EBLN2, ELP6, EPN1, ERV3-2, ETV2, EVPL, FAM186A,
FAM204A, FAM224A, FGF8, FN3K, FOXB1, FOXL1, FRMD4A, FRS3, FUZ, GAD2, GADD45GIP1, GALK1, GATAD2A, GBF1, GBX2, GDF2, GEMIN7, GLYAT, GNL3LP1, GP6, GPR4, GPR75, GRM1, GRM8, GSN-AS1,
GSTT4, H1-1, H2AC13, H2BC14, H3C3, H4C13, H4C2, HCG9, HCN2, HDAC11, HES2, HIF3A, HLCS, HNF1B, HOXA3, HOXA6, HOXC8, HPSE2, HSPBP1, HTR1D, IBA57, ID2B, IFNA6, IFT54, IKZF3,
IL11, IL16, IL17A, IL21, IL3, IL5, INPP4A, IRGC, KCNA2, KCNJ10, KCNJ13, KCNJ9, KCNK13, KCNN1, KCNQ4, KHSRP, KIF17, KIF1C, KIR3DX1, KLF17P1, KLHL20, KPTN, KRT31, KSR1, LAGE3,
LBX1, LGALS13, LIMK1, LINC00312, LINC03124, LMTK2, LOC100129648, LOC100131510, LOC100507164, LOC145678, LOC254896, LOC57399, LPAL2, LRRC3, LUZP1, LY9, LYPLA2P1, MAP2K6, MAPK4, MAPK8IP3, MASP2, MBL1P, MED14, MED31, MGAT5,
MIA2, MLL4, MRPL41, MTSS2, MUSK, MYBPC3, MYH14, MYH15, MYH8, MYO7A, NABP1, NCOR2, NECTIN1, NKX6-1, NOL10, NPAS1, NRIP2, OPRL1, OR10C1, OR3A2, P2RX3, PAX7, PBX2, PCCA, PCDHA2,
PCDHA3, PCDHA5, PCDHB11, PCDHB12, PCDHB6, PDX1, PEX6, PFKFB1, PHAF1, PHF2, PHLDB1, PHLPP1, PKMYT1, POLL, POMT1, POTEKP, POU3F4, PPP4R2, PRKCG, PTH1R, QTGAL, RAB30, RANBP17, RAPGEF1, RAPSN,
RAX, RBMS2, RGR, RHO, RPL37, RPL5, RPL7, RPS3A, RRP15, RRP8, RS1, RUNX2, SARS2, SBNO2, SCN10A, SCN5A, SCT, SEC14L4, SH2D3C, SH3BP2, SIGLEC8, SLC1A6, SLC26A1, SLC28A1, SLC6A13,
SMARCD1, SMG7, SMYD5, SND1-IT1, SPHK2, SSTR1, SSTR5, SSX3, SSX5, SYMPK, SYT13, SYT2, TAF13, TAOK2, TAPT1, TBC1D2B, TBX1, TDRD3, TET3, TEX28, THRA, TLR6, TMEM109, TP53I11, TRBV10-2,
TRPM3, TSPY1, TUBA8, UBE2D2, UCP3, UGGT1, ULBP1, USH1C, VENTXP1, VPS54, WARS2, WNT10B, WNT8B, WWC3, ZNF224, ZNF286A, ZNF358, ZNF460, ZNF467, ZNF484, ZNF671, ZNF814, ZNF839, ZNRF4, ZSCAN2

Down-regulated or lower (300):
IFFO1, ARFGEF2, ZNF696, ENGASE, SLC12A4, POLG, SOX15, ADCY10, DTX2P1-UPK3BP1-PMS2P11, FKRP, BPNT1, CLK3, OXT, ORC5, SOX30, RAD21L1, RBM19, KCNC2, SNAP23, PRKAB2, KRT8, CDC42EP2, HUWE1, GOSR2, USP36,
RTEL1, GPD2, OR7E24, H4C7, FASTKD4, DNAH2, NRXN1, MEGF6, PRELID3A, ABT1, ZNF205-AS1, SIVA1, MR1, MRPL18, CACNG5, LOC729164, ZBTB40, PI4K2A, PPP1R11, DRD4, SLC25A30, OSBPL2, LOC79999, HNRNPA3P1, P2RY1,
PTPRJ, PHKB, PRICKLE3, YIPF6, MYCT1, CPSF4, SAA3P, JPH2, SMG1, PSD, RLBP1, LINC00260, YIPF4, DTWD1, GFOD3P, DGKQ, N4BP2L1, AVP, PGM5, IGHG1, CCDC57, XYLB, SH2D3A, EXTL3, NAGPA,
IL12B, SAP30L, PRPF40A, ZNF688, CRYBB2P1, LMF2, ZNF75D, LOC100287387, BPESC1, PAX9, GLRA1, ZKSCAN5, ST20, BTN2A2, MAGEB3, HMGXB3, LOC100130741, PLA2R1, IKBKB, MMP27, CEP250, HRH4, MC3R, ZBTB48, HESX1,
SUPT7L, ZNF706, MAPRE1, RPUSD2, SPATA31F2P, PTPRH, TCP1, GABRG3, SMAD9, GIPR, ZNF471, TMEM186, EFCAB6, MEAK7, GPR45, FBXO4, AGO4, GRTP1, ATG13, ZNF771, OR7C1, SENP3, BTG4, PIDD1, KHDC1L,
CERNA1, MCFD2, HGC6.3, INVS, ZNHIT2, POLDIP3, IK, RPL10, ZNF280A, UBE2O, BAHD1, TNS1, PTCD1, GPX5, HEXA-AS1, SP1, ASMT, OCLM, METTL4, GRK3, GTPBP10, NR0B2, RC3H2, HTN1, DHX58,
GSTM4, INSRR, BET1L, DDX27, BTN1A1, SPG11, ZNF79, ZNF639, APBA3, ABCD4, XPO6, ZFYVE21, MC2R, TLE6, KRIT1, MPC1, FBXW10B, CD320, MTERF1, KNL1, LOC100506162, HLA-F, FN1, PCYT1B, AOC4P,
MAPKBP1, MRE11, GPR63, RPS15, DNAJA3, PLA2G10, MARS1, CATR1, SLC26A6, RAVER2, WTAP, MSH4, PPCDC, LINC02249, POU4F2, RNF40, SPATA6, OPRM1, SLC45A2, CDK5RAP1, PEX1, FAM66D, HLA-G, UNC45A, CD80,
HUNK, DNMT3L, CNR2, RANGAP1, LMTK1, STRN3, NEU2, SEC23B, C11orf68, TEX41, MROH9, MOS, CCL7, ACTR5, HSPBAP1, IKZF2, CHRNB3, TTC21B, PHLPP2, RHEB, PRDM16, DEFB126, NPHP4, KATNB1, ZNF76,
CRYBG2, SZT2, PRPSAP2, HES1, PAPPA2, COLEC10, C1orf50, ARL4D, HCN4, SGF29, OR7A17, AMN, CCDC33, OSM, TAPBPL, SPACA1, ZNF668, HCG4, LY6G6E, PYGO1, GRIK1, KDM4C, DIDO1, STS, LYZL6,
KCNC4, OR6A2, TAF1B, PRO2012, TRIM14, RAD51D, LCT, CEP192, TAS2R4, PIWIL2, TNFAIP1, SARDH, TMEM238L, LDLR, C14ORF56, SETDB1, RPP14, KRTAP5-9, RPL23AP7, NEUROG3, DOC2B, SNTA1, YBX3, CFAP43, PCDHGA9,
NPR2, KRT19P2, KREMEN2, SP3P, PGK2, TOE1, ST3GAL4, EPHA5, MYL6, BCAP29, DENND1A, DDIT3, NPY2R, LPCAT3, PNLIPRP2, RAD52, MYO7B, SLC49A3, FAM135A, FBXL8, MADD, ZNF512B, TIMM17A, KCNJ14, SCN9A

Gene list: ABCF1 knockdown 96h HEPG2
